Organism: Homo sapiens
Source: Enrichr library LINCS L1000 Chem Pert
Set type: genes differentially expressed after treatment with a drug or compound
Resource: https://clue.io/

Up-regulated or higher (70):
- ABHD2 (abhydrolase domain containing 2, acylglycerol lipase)
- ACD (ACD shelterin complex subunit and telomerase recruitment factor)
- ACSF2 (acyl-CoA synthetase family member 2)
- ADH5 (alcohol dehydrogenase 5 (class III), chi polypeptide)
- ANAPC5 (anaphase promoting complex subunit 5)
- ANKRD12 (ankyrin repeat domain 12)
- AOX1 (aldehyde oxidase 1)
- APEH (acylaminoacyl-peptide hydrolase)
- APMAP (adipocyte plasma membrane associated protein)
- APOA1 (apolipoprotein A1)
- APOOL (apolipoprotein O like)
- ARHGAP25 (Rho GTPase activating protein 25)
- ASRGL1 (asparaginase and isoaspartyl peptidase 1)
- ATG13 (autophagy related 13)
- ATP2B4 (ATPase plasma membrane Ca2+ transporting 4)
- B3GALT1 (beta-1,3-galactosyltransferase 1)
- BNC2 (basonuclin zinc finger protein 2)
- BTF3P11 (basic transcription factor 3 pseudogene 11)
- C6orf62 (chromosome 6 open reading frame 62)
- CCNC (cyclin C)
- CD40 (CD40 molecule)
- CD81 (CD81 molecule)
- CDC14B (cell division cycle 14B)
- CDH3 (cadherin 3)
- CDHR1 (cadherin related family member 1)
- CEP76 (centrosomal protein 76)
- CHKB (choline kinase beta)
- CHML (CHM like Rab escort protein)
- CMAS (cytidine monophosphate N-acetylneuraminic acid synthetase)
- COL8A2 (collagen type VIII alpha 2 chain)
- CTRB2 (chymotrypsinogen B2)
- CUL9 (cullin 9)
- CYLC1 (cylicin 1)
- CYP2A7P1 (cytochrome P450 family 2 subfamily A member 7 pseudogene 1)
- DYNC1LI2 (dynein cytoplasmic 1 light intermediate chain 2)
- EHD2 (EH domain containing 2)
- EID1 (EP300 interacting inhibitor of differentiation 1)
- ENPP1 (ectonucleotide pyrophosphatase/phosphodiesterase 1)
- EP300 (EP300 lysine acetyltransferase)
- EPS15 (epidermal growth factor receptor pathway substrate 15)
- FAM13B (family with sequence similarity 13 member B)
- FBLN1 (fibulin 1)
- FZD9 (frizzled class receptor 9)
- GPAA1 (glycosylphosphatidylinositol anchor attachment 1)
- GRID2 (glutamate ionotropic receptor delta type subunit 2)
- HADHA (hydroxyacyl-CoA dehydrogenase trifunctional multienzyme complex subunit alpha)
- HDGFL3 (HDGF like 3)
- HFE (homeostatic iron regulator)
- HHLA1 (HHLA1 neighbor of OC90)
- HLA-DRA (major histocompatibility complex, class II, DR alpha)
- IGSF3 (immunoglobulin superfamily member 3)
- IL16 (interleukin 16)
- IL21R (interleukin 21 receptor)
- INTS9 (integrator complex subunit 9)
- INVS (inversin)
- JMJD7 (jumonji domain containing 7)
- KRT19P2 (keratin 19 pseudogene 2)
- LIMCH1 (LIM and calponin homology domains 1)
- MCTP1 (multiple C2 and transmembrane domain containing 1)
- MYLK (myosin light chain kinase)
- MYO1F (myosin IF)
- NR3C1 (nuclear receptor subfamily 3 group C member 1)
- PCM1 (pericentriolar material 1)
- PRL (prolactin)
- RBKS (ribokinase)
- SGF29 (SAGA complex associated factor 29)
- SNCA (synuclein alpha)
- SYTL2 (synaptotagmin like 2)
- TADA3 (transcriptional adaptor 3)
- TAFAZZIN (tafazzin, phospholipid-lysophospholipid transacylase)

Down-regulated or lower (71):
- B4GALT7 (beta-1,4-galactosyltransferase 7)
- DICER1 (dicer 1, ribonuclease III)
- JPT2 (Jupiter microtubule associated homolog 2)
- PLS1 (plastin 1)
- CDK10 (cyclin dependent kinase 10)
- APBA1 (amyloid beta precursor protein binding family A member 1)
- COL8A1 (collagen type VIII alpha 1 chain)
- HADHB (hydroxyacyl-CoA dehydrogenase trifunctional multienzyme complex subunit beta)
- PRY (PTPN13 like Y-linked)
- KHDRBS3 (KH RNA binding domain containing, signal transduction associated 3)
- SIRT5 (sirtuin 5)
- ARIH1 (ariadne RBR E3 ubiquitin protein ligase 1)
- CLDN7 (claudin 7)
- DMWD (DM1 locus, WD repeat containing)
- KDSR (3-ketodihydrosphingosine reductase)
- ADGRB3 (adhesion G protein-coupled receptor B3)
- PSMC6 (proteasome 26S subunit, ATPase 6)
- KNL1 (kinetochore scaffold 1)
- ERBB2 (erb-b2 receptor tyrosine kinase 2)
- ALG12 (ALG12 alpha-1,6-mannosyltransferase)
- FBXO11 (F-box protein 11)
- PTPN1 (protein tyrosine phosphatase non-receptor type 1)
- HCN2 (hyperpolarization activated cyclic nucleotide gated potassium and sodium channel 2)
- TJP1 (tight junction protein 1)
- LSM14A (LSM14A mRNA processing body assembly factor)
- SLC14A2 (solute carrier family 14 member 2)
- CYP2A7 (cytochrome P450 family 2 subfamily A member 7)
- KLHL22 (kelch like family member 22)
- EHMT1 (euchromatic histone lysine methyltransferase 1)
- C1orf35 (chromosome 1 open reading frame 35)
- BID (BH3 interacting domain death agonist)
- HHEX (hematopoietically expressed homeobox)
- CX3CL1 (C-X3-C motif chemokine ligand 1)
- CCL5 (C-C motif chemokine ligand 5)
- EPOR (erythropoietin receptor)
- DHRS2 (dehydrogenase/reductase 2)
- SLC30A4 (solute carrier family 30 member 4)
- GTF2E2 (general transcription factor IIE subunit 2)
- PTGES (prostaglandin E synthase)
- XPNPEP2 (X-prolyl aminopeptidase 2)
- CLDN15 (claudin 15)
- ARHGAP35 (Rho GTPase activating protein 35)
- TBC1D31 (TBC1 domain family member 31)
- CARMIL1 (capping protein regulator and myosin 1 linker 1)
- KLHL23 (kelch like family member 23)
- PRKAR1B (protein kinase cAMP-dependent type I regulatory subunit beta)
- PVRIG (PVR related immunoglobulin domain containing)
- BCLAF1 (BCL2 associated transcription factor 1)
- DNAH3 (dynein axonemal heavy chain 3)
- ZNF862 (zinc finger protein 862)
- DRAM1 (DNA damage regulated autophagy modulator 1)
- CPN2 (carboxypeptidase N subunit 2)
- HNRNPA3 (heterogeneous nuclear ribonucleoprotein A3)
- CD84 (CD84 molecule)
- BCL10 (BCL10 immune signaling adaptor)
- DOCK5 (dedicator of cytokinesis 5)
- DPYD (dihydropyrimidine dehydrogenase)
- CSH1 (chorionic somatomammotropin hormone 1)
- ECEL1 (endothelin converting enzyme like 1)
- RAB3GAP2 (RAB3 GTPase activating non-catalytic protein subunit 2)
- NPRL3 (NPR3 like, GATOR1 complex subunit)
- CLN8 (CLN8 transmembrane ER and ERGIC protein)
- FTSJ1 (FtsJ RNA 2'-O-methyltransferase 1)
- CDC5L (cell division cycle 5 like)
- ADAR (adenosine deaminase RNA specific)
- PRB1 (proline rich protein BstNI subfamily 1)
- BMP10 (bone morphogenetic protein 10)
- DEPDC5 (DEP domain containing 5, GATOR1 subcomplex subunit)
- CD27 (CD27 molecule)
- CYP51A1 (cytochrome P450 family 51 subfamily A member 1)
- PRKAR1A (protein kinase cAMP-dependent type I regulatory subunit alpha)

Gene set: CPC001 HA1E 24H-angiogenesis inhibitor-10.0
